Organism: Homo sapiens
Source: CM4AI KOLF21J CRISPRi Gene Perturbation Atlas, Harmonizome

Up-regulated genes (247):
ABCE1, ACKR5, ACSM3, ADGRV1, AKR7L, ALG11, AMY2A, ANKRD34A, ANKS1A, ARHGEF28, ATP5PO, BMP2, BMP5, BRI3, BRIX1, C1orf232, C9orf57, CALU, CASD1, CATSPERT, CBLIF, CCDC38, CCDC62, CD22, CD226,
CD99L2, CDC37L1, CDH26, CDV3, CEACAM21, CELA1, CENPP, CFAP97D1, CGB7, CHI3L1, CHRD, CHRFAM7A, CHRNG, CIROZ, CNTN6, COL17A1, CRX, CRY1, CRYBA1, CRYZL1, CST1, CTDSP1, CYP1B1, CYP2C9, DDX19A,
DDX53, DEFB109B, DYNC2I1, EDAR, EIF4E3, EMP1, ERRFI1, ERVFRD-1, ERVW-1, ESYT2, FAM151A, FATE1, FBXO39, FBXW2, FGD2, FGF16, FLT3LG, FNDC9, FOLR1, FOSB, FOXA2, FOXD1, FOXQ1, GAGE10, GALR3,
GATA4, GBX1, GDF9, GGN, GJD2, GNG13, GOLGA6C, GP1BA, GPAT2, GPBAR1, GPR142, GPR150, GRIN1, GRIN3B, GSC2, GSTT2B, GUCY1A1, H3C13, HEATR9, HELLS, HS3ST6, HSD11B1, ICE1, IL5RA, IPO8,
ITGA2, KCNA6, KLF2, KLHL24, KLK12, KLRF1, KPNA4, KRT17, KRT86, LAMB4, LCP2, LOC124902436, LORICRIN, LRBA, LRRC25, LRRC73, LRTM2, LY6L, MAB21L1, MAB21L3, MADCAM1, MAS1, MCCD1, MEOX1, MKRN3,
MRO, MS4A13, MS4A15, MSI1, MSX1, MSX2, MT1HL1, MUC6, MUSK, MYO1G, NAA40, NANOS3, NAPSA, NPFFR2, NPPA, NRGN, NT5E, NTRK1, NTSR2, NXPE1, OCM2, OGA, OOSP1, OPALIN, OR1C1,
OR1F1, OR1L8, OR2A1, OR2J3, OR5V1, OXER1, OXT, P2RX2, PAWR, PCDHA7, PCDHAC2, PCDHGB3, PCSK9, PENK, PHIP, PIK3C2A, PLAAT4, PNLIP, POLG2, PPP3CC, PPP4R3A, PPY, PRIM2, PRKCQ, PTPRR,
PTTG2, PXT1, PYGL, QRFP, RAB12, RALA, RASSF5, RNF222, RNF43, ROCK1, RORC, RPL24, RPL30, RPS10, RTKN, RTL9, RTP3, SAMD11, SAMD15, SAMD9, SCML4, SEPTIN14, SHOX2, SIDT1, SLC22A11,
SLC25A13, SLC38A11, SLC38A8, SLC6A4, SLC7A9, SLCO1C1, SLCO2B1, SLITRK1, SMC3, SOX1, SOX30, SP6, SPI1, SSTR1, ST6GALNAC1, STX4, SUPT6H, TACSTD2, TAS2R13, THOC2, TLE3, TLR8, TM7SF3, TMEM167A, TMEM212,
TMEM71, TNS4, TOMM20, TPM4, TPPP2, TRIM63, TRIP6, TRPC5OS, TRPC7, TSPAN8, TTC23L, UGP2, UTS2B, VTCN1, WNT2, XCR1, ZFYVE28, ZMAT4, ZNF416, ZNF492, ZNF786, ZSCAN4

Silenced gene: NDUFB7
